# VDAC3

Organism: Homo sapiens
Source: Harmonizome dataset CM4AI KOLF21J CRISPRi Gene Perturbation Atlas
Set type: gene perturbation
Association: gene-gene perturbation associations by differential expression of gene A following perturbation of gene B
Measurement: gene expression by RNA-seq

voltage-dependent anion channel 3. This gene encodes a voltage-dependent anion channel (VDAC), and belongs to the mitochondrial porin family. VDACs are small, integral membrane proteins that traverse the outer mitochondrial membrane and conduct ATP and other small metabolites. They are known to bind several kinases of intermediary metabolism, thought to be involved in translocation of adenine nucleotides, and are hypothesized to form part of the mitochondrial permeability transition pore, which results in the release of cytochrome c at the onset of apoptotic cell death. Alternatively transcript variants encoding different isoforms have been described for this gene. [provided by RefSeq, Oct 2011] (NCBI Entrez Gene Database, 7419)

Increased expression (217):
CCR6, FAM153A, ZNF99, P2RY6, SBK3, CD274, SPOCK2, IZUMO3, TSGA13, CPED1, ATP13A4, LIPJ, EDAR, NXPE2, IRF5, MAGEB3, CFAP99, POMC, PCDHA3, RAB41, GLUD2, SSTR1, SPINK14, CSNK2A3, PMCH,
PCDHGA11, VENTX, PRSS21, PSD2, CD34, COL15A1, KIF2B, CD69, ELSPBP1, LILRB3, ADH1B, NEU4, SFTPB, NLRP10, SPP2, KCNE4, NLRP3, DSG1, SPMIP10, MEIOSIN, TEX55, TMEM273, H2BC3, MPIG6B, CPLANE2,
CCDC198, CCN6, UBE2L5, HOATZ, LHFPL7, DRC5, EPCIP, LITAFD, DEFB109B, PRRT1B, CIMAP1D, H2BK1, SMIM31, UNC93A, CCER2, S100G, CCR7, GJD2, C6orf118, OR2L2, KCNT1, RNF113B, MIP, MYO18B, CNTN6,
SDR16C5, DNAAF1, OR2T8, STX11, MUSTN1, CFC1, MAGIX, TBX10, ARL14EPL, TLR7, MAEL, DNAH12, LCT, CLDN34, TNN, S100A14, CPSF4L, LCN2, WFDC5, GSTA2, ARHGAP20, GFI1B, MRGPRE, C9orf57, TSPAN32,
SPRN, PLA2G4D, PLA2G4E, GBA3, IL17REL, FAM177B, PAGE4, CD27, GSC2, CASQ1, CXorf49C, CCDC70, ZPBP, OR52N5, SLC36A3, CTSE, TMEM31, MORN5, EVPLL, PPP1R14C, SLC22A24, THBD, ITGA8, CHIT1, SPEF1,
ACSBG2, UFSP1, CLCA1, GH1, SHBG, RNF224, HEPACAM, LY6G5C, CIB4, CD8A, TRPM2, TMEM86A, TCN1, DAND5, NLRP1, KCTD4, STOML3, CEACAM20, IL33, LOC122539214, LRRC40, UBE2N, VDAC2, AP1M2, AMER2,
SLC22A31, KDM8, PRPF3, HLA-DOA, GPM6A, UQCR10, FSTL4, BYSL, YEATS4, CNKSR2, SLC35E3, ZIC3, NALF1, TMEM120B, TRIM16, MDK, GDF6, THOP1, ZNF33B, BLOC1S6, SLC6A6, TEX261, ANKMY1, CD22, WDR44,
PSMD4, DNAAF3, CCDC107, TMED2, CAPG, CDCA5, GPHA2, DIPK2A, CHRM5, IRAK4, MLLT10, NLGN3, SYNJ1, DLEU7, APPBP2, GREM2, AURKAIP1, BRSK1, NDUFS3, SYNGR1, MYLK, DOK5, SENP1, SOHLH2, RPL41,
TRAF3, DHFR, ENSA, RO60, LSM2, BEST4, ZIC1, SMIM15, IDH3B, SLC7A5, SIRT3, ATP6V1D, ZNF552, OCRL, TRAP1, ZNF500, THOC1

Decreased expression (129):
IGFBP3, C19orf38, CRYZL2P-SEC16B, MYL3, PPP1R9B, HSD17B3, HEMK1, PIK3C2G, EIF3CL, EVC2, ARGFX, PGAM2, COL11A2, TMEM86B, TNMD, POPDC2, PSTPIP1, ASB12, SNPH, STK3, HSD3B7, CD300A, GLRA3, PROB1, TBX15,
DEGS2, SFTPD, LKAAEAR1, PRB3, FNDC8, BEST2, CTXN2, CRYBA4, RBM24, ANKRD53, ODAD1, GPRASP3, CHCT1, IRF2-DT, TEX29, ZEB1, CRHR1, RSPH10B, KCNF1, SLC6A17, CCDC92, FUCA1, NGDN, RASIP1, FAT3,
CPNE9, ARB2A, FOXO4, CRYZL1, SLC25A48, STAC, OSBPL1A, ZSCAN26, USP44, BLCAP, EPC2, VDAC3, CCT6A, CARMIL3, MEP1B, SLC5A4, ETHE1, GINS3, HECTD4, PPDPF, INSYN2A, TIFA, NONO, TOMM70, DHX8,
TMEM14A, TTC29, SIRT2, EPB41L5, GPCPD1, CDKN1B, PDE6B, HS6ST1, PRKCH, SRRM5, PRH1-TAS2R14, ZNF775, ANKRD50, CLDN19, TRIM6, NDUFB6, CAMK1G, TRPC3, LRRC66, CD160, N4BP2, ZSCAN22, IDO2, CHCHD10, MCMDC2,
RNASE4, PCDHGA8, DCAF8, FSIP2, PP2D1, ATXN1, WFDC3, ACADVL, SLC30A3, SPARCL1, SPARC, DHODH, GFM1, LRRC4, AP5B1, POFUT4, FAM149B1, FASN, NCOA7, SPIN2B, RBM11, ELK1, COG4, NBPF10, ISM1,
RGPD8, PANX1, PNPT1, BCAM
